Organism: Homo sapiens
Source: Enrichr library LINCS L1000 Chem Pert
Set type: genes differentially expressed after treatment with a drug or compound
Resource: https://clue.io/

Up-regulated or higher (56):
C11ORF48 ANXA2P1 ARHGAP12 ASAP2 CLN3 NOC2L NRIP3 HOXD9 SH3BP5 CDHR1 IGHM ANKRD12 ACO2 RPAP1 ITGB3 KRT4 ALDOB PTK2B CASP6 CASKIN2 EP300 SYNGR3 AMZ2 DICER1 DMAC2
PRPF18 ATRAID INVS ZNF783 DSG2 CDH3 MELK ABCA1 MBNL2 B3GALT1 MAGOHB ICA1 CD81 AMT ANXA2P2 ERGIC3 HSP90B1 METTL4 AKIRIN2-AS1 KCND3 ATP6V1E1 LOC100170939 CES1P1 TAFAZZIN LOXL1
BNC2 AKAP9 MAPRE3 HSPH1 APBB2 ERLIN1

Down-regulated or lower (21):
AAK1 ADAMTS7 AGL APLNR CALM1 CDC42BPA CTNNA1 DBF4 DNAH6 DNTTIP2 EIF4B ENPP1 EPHA3 GABBR2 GUF1 LDLRAP1 LIMCH1 NQO2 RETREG2 STX1A TBP

Gene list: CPC017 MCF7 6H-heat hydrochloride-10.0
